Gene list: Interleukin-17A_human_smooth muscle_GDS4803_ligand:175
Species: Homo sapiens
Database: Enrichr library Ligand Perturbations from GEO
Study: GDS4803
Set type: genes differentially expressed after treatment with a ligand
Resource: http://www.ncbi.nlm.nih.gov/geo/

Up-regulated or higher (330):
ADAM21P1 AGRP ALDH3A1 ANKLE1 ANKRD24 ANKRD33 ANXA2P3 AQP5 ARAFP2 ARF5 ARHGAP27P1 ARL4A ARMH1 ARX ATP1A2 BBC3 BCL3 BDKRB1 BDKRB2 BHLHA9 BHLHE40 BIN3-IT1 BIRC3 C11orf96 C20orf204
CBARP CBR3 CCDC126 CCL2 CCL7 CDC14C CDC7 CDHR4 CEBPA-DT CEND1 CFC1B CFHR4 CILP2 CIMAP1D CIMIP2A CLCNKA COIL COLEC11 CP CST4 CTAG2 CTAGE10P CXCL1 CXCL2 CXCL8
CYCS CYTIP DDX19B DLK1 DLX3 DMBT1L1 DNM1P35 DOC2B DOK3 DPY19L2P1 EGR2 ERVW-1 F13A1 FAM131C FAM151B FAM174B FAM25C FBXO6 FCN2 FLJ31713 FLJ40194 FLJ45248 FLRT1 FOXA3 FOXR1
FZD10 FZD9 GADD45B GALK1 GAST GDPGP1 GEM GET3 GNAL GOLGA6B GPD1 GPIHBP1 GPR158 GUCY2F GYPC H4C9 HBEGF HCRTR1 HMGB1 HMGB4 HOXB6 HOXD1 HSPA12B HYI ICAM1
ID1 ID2 IER3 IFNL3 IGFN1 IL40 IL6 IRAK2 JUNB KCNMB1 KHDRBS2 KIAA2013 KLF10 KLF5 KLK15 KLK9 KRT33A KRT79 KRTAP10-12 KRTAP10-3 KRTAP5-6 KRTAP9-1 LENG1 LHB LIF
LINC00028 LINC00207 LINC00334 LINC00537 LINC00851 LINC00917 LINC01270 LOC100128751 LOC100130071 LOC100134822 LOC100288974 LOC100294362 LOC100507388 LOC158960 LOC283788 LOC441233 LOC645752 LOC653924 LRCH1 LRIT1 LRRC56 LTF LYPD2 MAFA MAGEA12
MAP3K8 MAP7 MIEF2 MINDY1 MIR1-1HG MIR1307 MIR143 MIR181C MIR188 MIR199A2 MIR21 MIR2110 MIR27A MIR3120 MIR320A MIR326 MKRN3 MRGPRG MSC MT1E MTNR1B MYCN MZT2A N4BP3 NAMPT
NFKB2 NFKBIA NFKBIZ NGFR NINJ1 NKAIN3 NPPC NR4A1 NRN1L NUAK2 NXPH2 OC90 OPLAH OR10S1 OR14C36 OR2G6 OR2T6 OR52R1 OR5C1 OR6T1 OSCAR PIK3R6 PIM2 PIM3 PLA2G2A
PLA2G2E PMAIP1 POLR3G POU5F1P4 PPFIA3 PRORSD1P PRTN3 PSME2 PSORS1C1 PTGS2 RAB44 RASL11B RASSF7 RAX RBP5 REL RELB RIMS3 RNU1-28P RNU12 RNU2-1 RNU4ATAC ROM1 RPPH1 RPRML
RRAD RUNX3 SAMD11 SCARNA10 SCARNA17 SCARNA5 SCARNA6 SCARNA7 SERF2 SIGLEC14 SLC16A3 SLC35G3 SLC52A3 SLIRP-OT1 SLTM SNAI3-AS1 SNORA21 SNORA23 SNORA24 SNORA48 SNORA49 SNORA57 SNORA62 SNORA68 SNORA80A
SNORD113-4 SNORD114-3 SNORD116-8 SNORD116-9 SNORD13 SNORD14C SNORD15B SNORD30 SNORD33 SNORD3D SNORD41 SNORD5 SNORD50A SNORD57 SNORD6 SNORD60 SNORD74 SNORD94 SOD2 SOX13 SP7 SPATA21 SPATA41 SPRR2G SPSB2
SSC4D STC1 STMN2 SUB1 SULT2B1 SYT4 TAC4 TATDN1 TBC1D21 TDRP TERC TEX9 TIFA TLCD1 TMEM132C TMEM88 TNFAIP2 TNFAIP3 TNFSF14 TNFSF18 TNP1 TPRX1 TREX2 TRIM16 TRIM47
TRIM61 TYW1 UBALD1 UCN3 UGCG USB1 USP17L2 USP17L20 USP17L6P VWC2 VWC2L WDR49 WNT10A XAGE-4 XAGE3 YBX2 ZBTB25 ZC3H12A ZC3H12C ZC3H18-DT ZIC5 ZNF205 ZNF404 ZNF569 ZNF667
ZNF670 ZNF683 ZNF749 ZNF773 ZSWIM9

Down-regulated or lower (270):
NUDT1, RGN, PTS, FAM185A, ADGRF3, FLJ44896, ANGPTL1, DYNC1H1, SPOPL, MTERF3, WDR37, SNORD64, GLRB, SHISA3, EIF5A2, ZNF382, NFIB, HUWE1, C1QTNF9, PS1TP4, CASP9, OCLN, POLR1B, NF1, OFD1,
SLC12A8, TUBGCP4, NDUFAF7, DET1, AHNAK2, BBS12, FRYL, MYCBP2, C7orf25, IGHA2, SDR16C5, LRRC37B, GPAT3, ZNF45, EFL1P1, H2BC12, INTS4P1, TYW5, TTC5, PPP2R3A, UBR4, SMIM11, LRRIQ4, AP4S1, ITPR2,
ARMC1, OR2A12, LOC339803, BTBD6, LXN, TYW1B, LINC00615, ACOT7, RSKR, ZNF230, EBP, ITGA7, PRKDC, UTRN, PLPP6, FBXL4, MRPS9, KGD4, CCL4, ZNF137P, ZNF607, RASL11A, LOC100506990, MST1, ZNF583,
TBC1D31, TIMM17B, MS4A1, CLC, RNF213, LOC100130876, GPR155, SFRP4, ZNF552, LAMA2, TLR4, LOC401052, IL6R, PYCARD, KYNU, CLK2P1, MIS18A, SLC37A4, PDSS2, ZMYM5, LRP5, ETAA1, ESPNP, PPP1R3B, AKAP1,
LOC100131826, NDUFAF1, ZSCAN5B, CPSF4, MICALL1, HPS6, HP, PSMD8, GOT1L1, TTC39B, BFSP1, NLGN4X, MAMDC2, SNORA22, ZNF805, TRRAP, ZNF33B, RPP25L, HLA-DPA1, SVEP1, MRPS28, GPS2, TMEM14A, MIR31HG, ST3GAL2,
ZNF311, KRT20, SYNE2, IKZF4, NEMP2, TENM4, GALNT16, ZBTB20, CCR6, DAP3, UBXN2B, AAK1, LCOR, ZNF587, LSM7, CDCA2, ZNF273, MAP1A, PDPR, OR3A3, ZNF285, HERC1, OR5W2, PCDHB11, FBXO32,
B3GAT3, RBP1, GABRR2, CYYR1, ADH1C, EP400, PLEKHM1, RNF216P1, ALKBH1, UPB1, FLJ30064, KMT2C, SPIC, GPATCH1, FLJ32742, SNORA28, PCDHB9, SIMC1, IGSF10, TNXB, SCN9A, SLC25A51, SLC1A1, ZNF586, COX7C,
AMZ2P1, PSPN, PREP, MRPS33, POM121L9P, IGBP1P1, C2CD3, KMT2D, FAT1, CSTL1, CST1, PCDHB5, NPR1, ADH1A, NAP1L2, ACTR3B, WDR7, MAP2K6, COX7B, NUDT7, HMCN1, KRT17P5, CCDC59, PIGW, ITGA8,
KCNE2, PSG1, EFL1, PDP2, TET1, ZNF317, LRP1, HECTD4, CSPG4, SLIT2, IGF2R, PCDHB14, YIPF1, SLC24A1, SIGLEC15, EPHA4, NOB1, MIR154, OR13C5, LOC100287290, TECTA, FAT4, NPR3, SNORA73A, ZNF503,
ZNF287, SLC61A1, LOC283588, ARHGEF4, VPS13D, FBN2, NHSL1, AOX1, C2orf81, LILRA3, PPY, ZFHX4, ZNF503-AS2, JCHAIN, COA4, MAB21L1, GYPE, CATSPERH, LHCGR, SACK1G, LY96, TOP3A, RPL34-DT, LRRC74BNL, BRMS1,
CD24, MDN1, PAQR5, NFXL1, ARMCX4, MLH3, ACSS3, LOC440173, PCSK5, RAC1, BRINP1, LRRC37A2, CHMP6, TMEM38B, FMO4, MED27, IGF1R, TRMT10A, KCNE4, EIF4E
